# Clobetasol propionate_LS 180

Organism: Homo sapiens
Source: Harmonizome dataset Tahoe Therapeutics Tahoe 100M Perturbation Atlas
Set type: drug perturbation
Association: gene-drug perturbation associations by differential expression of gene following drug perturbation
Measurement: gene expression by RNA-seq

Clobetasol propionate perturbation in LS 180 cell line (Tahoe Therapeutics)

Increased expression (100):
- HSP90B1 (heat shock protein 90 beta family member 1)
- FAT1 (FAT atypical cadherin 1)
- CALR (calreticulin)
- MYO1E (myosin IE)
- GFPT1 (glutamine--fructose-6-phosphate transaminase 1)
- MBNL2 (muscleblind like splicing regulator 2)
- HSPA5 (heat shock protein family A (Hsp70) member 5)
- PDIA3 (protein disulfide isomerase family A member 3)
- BTBD9 (BTB domain containing 9)
- GOLGA4 (golgin A4)
- GOLGB1 (golgin B1)
- EXT1 (exostosin glycosyltransferase 1)
- MACF1 (microtubule actin crosslinking factor 1)
- P4HB (prolyl 4-hydroxylase subunit beta)
- CANX (calnexin)
- ZSWIM6 (zinc finger SWIM-type containing 6)
- P4HA1 (prolyl 4-hydroxylase subunit alpha 1)
- HDLBP (high density lipoprotein binding protein)
- CEMIP2 (cell migration inducing hyaluronidase 2)
- PDIA4 (protein disulfide isomerase family A member 4)
- PTEN (phosphatase and tensin homolog)
- SLC5A3 (solute carrier family 5 member 3)
- TTC3 (tetratricopeptide repeat domain 3)
- ERRFI1 (ERBB receptor feedback inhibitor 1)
- SPTAN1 (spectrin alpha, non-erythrocytic 1)
- SEC31A (SEC31 homolog A, COPII component)
- GBE1 (1,4-alpha-glucan branching enzyme 1)
- EEF1A1 (eukaryotic translation elongation factor 1 alpha 1)
- AKAP9 (A-kinase anchoring protein 9)
- RPL7 (ribosomal protein L7)
- AGR2 (anterior gradient 2, protein disulphide isomerase family member)
- HERPUD1 (homocysteine inducible ER protein with ubiquitin like domain 1)
- EGFR (epidermal growth factor receptor)
- MRPS6 (mitochondrial ribosomal protein S6)
- DYNC1H1 (dynein cytoplasmic 1 heavy chain 1)
- VEGFA (vascular endothelial growth factor A)
- KLF5 (KLF transcription factor 5)
- SEL1L (SEL1L adaptor subunit of SYVN1 ubiquitin ligase)
- AHNAK (AHNAK nucleoprotein)
- LMO7 (LIM domain 7)
- USO1 (USO1 vesicle transport factor)
- HSPA8 (heat shock protein family A (Hsp70) member 8)
- SAMD4A (sterile alpha motif domain containing 4A)
- ESYT2 (extended synaptotagmin 2)
- HERC4 (HECT and RLD domain containing E3 ubiquitin protein ligase 4)
- HYOU1 (hypoxia up-regulated 1)
- UBR4 (ubiquitin protein ligase E3 component n-recognin 4)
- ATP2B1 (ATPase plasma membrane Ca2+ transporting 1)
- BNIP3L (BCL2 interacting protein 3 like)
- RAPGEF2 (Rap guanine nucleotide exchange factor 2)
- DNAJC3 (DnaJ heat shock protein family (Hsp40) member C3)
- PPIB (peptidylprolyl isomerase B)
- BACE2 (beta-secretase 2)
- PTPRB (protein tyrosine phosphatase receptor type B)
- CRIM1 (cysteine rich transmembrane BMP regulator 1)
- SLC1A1 (solute carrier family 1 member 1)
- TNFAIP8 (TNF alpha induced protein 8)
- NUCB2 (nucleobindin 2)
- FNDC3B (fibronectin type III domain containing 3B)
- CLIP2 (CAP-Gly domain containing linker protein 2)
- INTS6 (integrator complex subunit 6)
- TMED2 (transmembrane p24 trafficking protein 2)
- SEC24D (SEC24 homolog D, COPII component)
- MT2A (metallothionein 2A)
- GCLC (glutamate-cysteine ligase catalytic subunit)
- TMF1 (TATA element modulatory factor 1)
- NUFIP2 (nuclear FMR1 interacting protein 2)
- LPP (LIM domain containing preferred translocation partner in lipoma)
- PGM3 (phosphoglucomutase 3)
- CDK13 (cyclin dependent kinase 13)
- PNPLA8 (patatin like domain 8, phospholipase A2)
- SPTY2D1 (SPT2 chromatin protein domain containing 1)
- SLC9D1 (solute carrier family 9 member D1)
- GOLGA2 (golgin A2)
- PRG2 (proteoglycan 2, pro eosinophil major basic protein)
- ARHGEF12 (Rho guanine nucleotide exchange factor 12)
- COG6 (component of oligomeric golgi complex 6)
- PMM2 (phosphomannomutase 2)
- UNC13B (unc-13 homolog B)
- POF1B (POF1B actin binding protein)
- MKNK2 (MAPK interacting serine/threonine kinase 2)
- TPM4 (tropomyosin 4)
- SUPT6H (SPT6 homolog, histone chaperone and transcription elongation factor)
- RPS18 (ribosomal protein S18)
- KLHL29 (kelch like family member 29)
- HIVEP2 (HIVEP zinc finger 2)
- AHI1 (Abelson helper integration site 1)
- HM13 (histocompatibility minor 13)
- LARP1B (La ribonucleoprotein 1B)
- CADPS2 (calcium dependent secretion activator 2)
- POLR2A (RNA polymerase II subunit A)
- SETX (senataxin)
- ZCCHC7 (zinc finger CCHC-type containing 7)
- NAB1 (NGFI-A binding protein 1)
- ABHD3 (abhydrolase domain containing 3, phospholipase)
- EIF4G1 (eukaryotic translation initiation factor 4 gamma 1)
- SVIL (supervillin)
- SLC10A7 (solute carrier family 10 member 7)
- MGAT5 (alpha-1,6-mannosylglycoprotein 6-beta-N-acetylglucosaminyltransferase)
- FAM114A1 (family with sequence similarity 114 member A1)

Decreased expression (100):
PTMA TPT1 TMSB10 ATP1B1 GAPDH RPS6 NPSR1 ALCAM S100A6 ACTG1 ITGA6 SLC12A2 HSP90AA1 RPS24 PABPC1 KRT18 EPCAM NALF1 RPLP0 RPL34 CEACAM5 LOC102724023 EZR LAMA4 NUCKS1
MUC6 KRT8 IER3 ANXA2 TNFRSF10B RPL9 RPL35A ACTN4 RPLP2 RPS8 TPI1 EREG YWHAZ AREG TNS4 MYL12B POTEF RPL37A CALM1 HMGB1 GPHN FHIT GNAS CEMIP MUC5AC
PERP ZFP36L2 GREB1L CD2AP RPL19 LMNA RPS21 HSPD1 IMMP2L PRSS3 ARL6IP1 RPS3 CALM2 H1-0 KRT19 TBL1XR1 HMGA1 NAP1L1 SLC7A11 SLC25A5 RHPN2 CCND1 ANKRD11 PFN1 GSTP1
FERMT1 SLCO1B3 KLK10 CTNNB1 SOX9 ANK3 RPL8 MED13L PLAUR RPL36A RPL11 CALB1 CBX3 YWHAB FNBP1L S100A10 RPS19 GCC2 FOXP1 SMARCC1 KLF3 BCAT1 RPL26 RBM25 RPL5
